Organism: Homo sapiens
Source: Harmonizome dataset Tahoe Therapeutics Tahoe 100M Perturbation Atlas
Set type: drug perturbation
Association: gene-drug perturbation associations by differential expression of gene following drug perturbation
Measurement: gene expression by RNA-seq

Increased expression (100):
GOLGA4 RPL3 EEF2 P4HB HNRNPDL KMT2E UBA6 CCNL1 RNF145 BNIP3L NKTR TMF1 NCKAP1 NRDC ITPRID2 RPL21 CLDN4 TFG EPHA2 POTEF VEGFA NFAT5 ZFC3H1 PRPF8 AREG
SLK KMT2D ARHGAP21 NUP58 SRRM2 POLR2B RPS2 BRD2 TNIP1 TES SRSF4 ARRDC3 RIC1 FTH1 SRP54 RB1CC1 ADAM17 PSAT1 SLC6A20 SEC24A MBNL1 ARIH1 UBR2 SETD5 PTEN
PIK3C2A MKRN1 HIVEP2 PSME4 PHC3 WAC USP53 PPP1R15A CASC3 SCAF8 SRRM1 RANBP9 CENPF ITCH PPFIBP1 SREBF2 RTN4 COG3 SPRED2 CLIC4 PDIA6 AP1AR COG6 UBE3A SNX9
RAB6A DNAJB14 BPNT2 RPS7 RNPS1 SMAD4 FXR1 PNN LRP6 CCNT1 ZRANB1 SS18 ARHGEF12 GATAD2B AKAP12 AUH HDGF TMA7 RAB3GAP1 LYSMD3 TENT5A MBNL2 ADAM9 TULP3 SCYL2

Decreased expression (100):
- TPT1 (tumor protein, translationally-controlled 1)
- THSD4 (thrombospondin type 1 domain containing 4)
- RPLP1 (ribosomal protein lateral stalk subunit P1)
- HSPA5 (heat shock protein family A (Hsp70) member 5)
- CD55 (CD55 molecule (Cromer blood group))
- PDE4D (phosphodiesterase 4D)
- GAPDH (glyceraldehyde-3-phosphate dehydrogenase)
- HSP90B1 (heat shock protein 90 beta family member 1)
- EPS8 (EGFR pathway substrate 8, signaling adaptor)
- PTPRR (protein tyrosine phosphatase receptor type R)
- RPLP0 (ribosomal protein lateral stalk subunit P0)
- RPL35A (ribosomal protein L35a)
- RPS8 (ribosomal protein S8)
- RPS24 (ribosomal protein S24)
- MDM2 (MDM2 proto-oncogene)
- PTMA (prothymosin alpha)
- STAT1 (signal transducer and activator of transcription 1)
- KLF5 (KLF transcription factor 5)
- ZC3HAV1 (zinc finger CCCH-type containing, antiviral 1)
- MSI2 (musashi RNA binding protein 2)
- CANX (calnexin)
- RNF213 (ring finger protein 213)
- PARP14 (poly(ADP-ribose) polymerase family member 14)
- PTPRK (protein tyrosine phosphatase receptor type K)
- BACE2 (beta-secretase 2)
- LGR5 (leucine rich repeat containing G protein-coupled receptor 5)
- RPL34 (ribosomal protein L34)
- HNRNPA2B1 (heterogeneous nuclear ribonucleoprotein A2/B1)
- GMDS (GDP-mannose 4,6-dehydratase)
- SERINC5 (serine incorporator 5)
- TMSB10 (thymosin beta 10)
- IMMP2L (inner mitochondrial membrane peptidase subunit 2)
- PTPRG (protein tyrosine phosphatase receptor type G)
- FOXP1 (forkhead box P1)
- MX1 (MX dynamin like GTPase 1)
- RPL11 (ribosomal protein L11)
- ANXA2 (annexin A2)
- NAP1L1 (nucleosome assembly protein 1 like 1)
- RPS19 (ribosomal protein S19)
- MYOF (myoferlin)
- RRBP1 (ribosome binding protein 1)
- AHNAK (AHNAK nucleoprotein)
- RPS21 (ribosomal protein S21)
- HSPD1 (heat shock protein family D (Hsp60) member 1)
- PATJ (PATJ crumbs cell polarity complex component)
- LDHA (lactate dehydrogenase A)
- RIGI (RNA sensor RIG-I)
- RPL26 (ribosomal protein L26)
- HDLBP (high density lipoprotein binding protein)
- RPL23 (ribosomal protein L23)
- CUX1 (cut like homeobox 1)
- RPS27A (ribosomal protein S27a)
- FLNB (filamin B)
- ENO1 (enolase 1)
- LAMB3 (laminin subunit beta 3)
- RPS25 (ribosomal protein S25)
- RPS23 (ribosomal protein S23)
- RPLP2 (ribosomal protein lateral stalk subunit P2)
- ITGA6 (integrin subunit alpha 6)
- KRT18 (keratin 18)
- LOC112694756 (uncharaterized LOC112694756)
- MYO1D (myosin ID)
- RPL13A (ribosomal protein L13a)
- AGAP1 (ArfGAP with GTPase domain, ankyrin repeat and PH domain 1)
- PLAC8 (placenta associated 8)
- RPL27A (ribosomal protein L27a)
- RPS6 (ribosomal protein S6)
- LPP (LIM domain containing preferred translocation partner in lipoma)
- RPL19 (ribosomal protein L19)
- RPS16 (ribosomal protein S16)
- SP100 (SP100 nuclear body protein)
- AOPEP (aminopeptidase O (putative))
- PABPC1 (poly(A) binding protein cytoplasmic 1)
- DENND1A (DENN domain containing 1A)
- VDAC1 (voltage dependent anion channel 1)
- SLCO1B3 (solute carrier organic anion transporter family member 1B3)
- RPL12 (ribosomal protein L12)
- DDX17 (DEAD-box helicase 17)
- AGR2 (anterior gradient 2, protein disulphide isomerase family member)
- TBL1XR1 (TBL1X/Y related 1)
- CCSER1 (coiled-coil serine rich protein 1)
- TCF12 (transcription factor 12)
- RPL9 (ribosomal protein L9)
- RAD51B (RAD51 paralog B)
- LMO7 (LIM domain 7)
- RPS13 (ribosomal protein S13)
- PPP3CA (protein phosphatase 3 catalytic subunit alpha)
- HNRNPH1 (heterogeneous nuclear ribonucleoprotein H1)
- GPRC5A (G protein-coupled receptor class C group 5 member A)
- IER3 (immediate early response 3)
- RPS29 (ribosomal protein S29)
- ETV6 (ETS variant transcription factor 6)
- RPL4 (ribosomal protein L4)
- P3H2 (prolyl 3-hydroxylase 2)
- DDX5 (DEAD-box helicase 5)
- EXOC4 (exocyst complex component 4)
- TAS2R14 (taste 2 receptor member 14)
- SERPINB5 (serpin family B member 5)
- RPL31 (ribosomal protein L31)
- WARS1 (tryptophanyl-tRNA synthetase 1)

Gene list: Omeprazole (sodium)_LoVo
Omeprazole (sodium) perturbation in LoVo cell line (Tahoe Therapeutics)
